Gene set: 24hr diclofenac
Species: Rattus norvegicus
Database: Enrichr library TG GATES 2020
Set type: genes differentially expressed in rat or human cells and tissues after a compound
Resource: https://toxico.nibiohn.go.jp/english/

Genes (2327):
2810025M15Rikl Aadac Aamdc Aarsd1 Aatf Abat Abca1 Abca8a Abcb6 Abcb9 Abcc2 Abcc6 Abcc8 Abcd1 Abcd3 Abcg1 Abcg5 Abcg8 Abhd1 Abhd12 Abhd13 Abhd14b Abhd8 Abi2 Abi3bp
Abtb3 Acaa2 Acaca Acacb Acad9 Acadm Dap Acbd5 Acer2 Ackr3 Ackr4 Acly Aco1 Acot12 Acot13 Acot2 Acot4 Acox2 Acox3 Acp3 Acp5 Acsf3 Acsl1 Acsl4 Acsm2
Acsm5 Acss2 Actmap Acvr1 Adam10 Adam15 Adam9 Adamts4 Adamts7 Adamtsl2 Adck5 Adgra3 Adgrf5 Adgrl4 Adgrv1 Adh1c Adh4 Adh7 Adhfe1 Adi1 Adipor2 Adora1 Adora2a Adprm Adra1b
Adss1 Adss2 Adtrp Aebp2 Afg1l Afmid Afp Aga Agfg1 Agl Agmat Auh Agmo Ago2 Agtpbp1 Agtrap Ahsa1 AK3L2-PS Akap12 Akap5 Akip1 Akr1c1 Akr1c12 Akr1c14 Akr1c19 Akr1c3
Akr1c3l1 Akr1d1 Akr1e2 Akr7a3 AKR7A5 Alad Alas1 Aldh1a1 Aldh1a3 Aldh1a7 Aldh1b1 Aldh1l1 Aldh3a2 Aldh4a1 Aldh5a1 Aldh9a1 Aldoa Aldob Alg10 Alg12 Alg2 Alkbh2 Alkbh7 Alox5ap Alpl
Amigo3 Amotl2 Amy1 Anapc2 Ang Angpt2 Ankh Ankrd28 Ankrd37 Ankrd46 Anks4b Ano10 Ano7 Ano9 Anp32a Anxa1 Anxa4 Anxa5 Dao Aox1 Ap1s1 Ap1s3 Apbb3 Apip Apln
Apmap Apob Apol7a Apol9a Apon APOO-PS Apool Aqp11 Aqp8 Araf Arcn1 Arf4 Arfgap1 Arfgap3 Arfip1 Arfip2 Arhgap1 Arhgap12 Arhgap24 Arhgap42 Arhgap6 Arhgdia Arhgef10l Arhgef19 Arhgef26
Arhgef28 Arhgef37 Arid4b Arid5a Arid5b Arl2bp Arl8a Armc9 Armcx3 Arpc1b Arpp19 Arrdc3 Arsa Asap2 Ash1l Asl Asns Aspa Aspdh Asph Ass1 Atf4 Atg10 Atg13 Atg16l2
Atl3 Atosa Atp11a Atp11c Atp1b1 Atp2a2 Atp2b2 Atp2c1 Atp5f1c Atp6v1b2 Atp7b Atrn Atxn2 Atxn7l1 Aurkb Avpi1 Avpr1a Awat1 Axin2 AY036118 B3gnt2 B4galt1 B4galt6 Baat Babam2
Baiap2l1 Bambi Banf1 Bbox1 Bbs2 Bbs9 Bcam Bcar1 Bche Bcl10 BCL2A1A Bcl2l11 Bcl2l2 Bcl3 Bcl6b Bcs1l Bdh1 Bdh2 Bet1l Bfar Bhlha15 Bhmt2 Bin3 Bkgd Bmf
Bmp2k Bmp4 Bmp5 Bmp6 Bmyc Bnip3 Bola2 Bphl Brd4 Bst2 Btbd2 Btg2 Btg3 Bub1 C12h12orf76 C13h2orf76 C15h14orf119 C18h5orf63 C1galt1 C1h10orf143 C1h19orf12 C1qtnf1 C1rl C1S1 C20h6orf136
C2cd2 C2cd2l C2cd5 C4bpa C4bpb C5ar1 C5h1orf122 C5h1orf210 C5h1orf50 C8h11orf71 Ca14 Ca2 Ca3 Ca5a Ca7 Ca8 Cab39l Cabp1 Cacybp Cadm1 Calr Calu Cant1 Canx Capg
Caprin2 Card14 Card19 Cars2 Casp7 Casp8ap2 Cav2 Cavin2 CBM2 Cbr4 Cbx1 Cby1 Ccdc107 Ccdc12 Ccdc134 Ccdc66 Ccdc77 Ccdc85c Ccdc86 Ccdc91 Ccdc97 Ccl21 Ccl26 Ccna2 Ccnb1
Ccnd1 Ccng1 Ccng2 Ccnq Ccnyl1 Ccr1 Cct6a Cct8 Cd14 Cd163 Cd2bp2 Cd33 Cd44 Cd59b Cd63 Cd82 Cdadc1 Cdc20 Cdc42ep3 Cdc42se1 Cdc50b Cdc5l Cdca2 Cdca3 Cdca8
Cdh17 Cdh2 Cdip1 Cdk10 Cdk12 Cdk14 Cdk2ap2 Cdkn1a Cdkn2aip Cdkn2c Cdkn3 Cdo1 Cdv3 Ceacam1 Cebpd Cebpz Cela1 Celf1 Cenpk Cenpm Cenpw Cep104 Cep15 Cep152 Cep164
Cep70 Cept1 Cers6 Cert1 Ces1d Ces1e Cetn2 Cfap298 Cfap36 Cfdp1 CGCT Cgn Cgref1 Ch25h Chac1 Chac2 Chchd10 Chd6 Chd9 Chfr Chi3l1 Chic1 Chka Chmp1b Chmp4c
Chn2 Chsy1 Chuk Cic Cidea Cideb Ciita Cilk1 Cimap1b Cinp Cirbp Cisd2 Ckap4 Cks1b Cks2 Clcn5 Cldn14 Clec10a Clec14a Clec7a Clic1 Clpx Clybl Cmbl Cmc2
Cmip Cmss1 Cmya5 Cndp2 Cnnm3 Cobl Cog3 Cog4 Cog5 Col13a1 Col18a1 Col4a1 Col4a5 Commd1 Copa Copg1 Copg2 Cops7a Coq10a Coq10b Coq3 Coq5 Coq8a Coq9 Coro1a
Cotl1 Cox19 COX20B Cox4i2 Cpap Cpne8 Cpped1 Cptp Crat Crebzf Creg1 Creld2 Crem Crnkl1 Crppa Cry2 Cryl1 Crym Cryz Csad Cse1l Csf2rb Csgalnact2 Csnk1d Csrnp3
Csrp1 Cstb Cstf3 Ctc1 Ctdp1 Cth Ctps2 Ctse Ctsf Ctsl Cux1 Cxcl1 Cxcl10 Cxcl11 Cxcl12 Cxcl13 Cxcl14 Cxcl16 Cxcr4 Cxcr5 Cyb561 Cyb5a Cyb5r3 Cybb Cyfip2
Cygb Cyp17a1 Cyp1a2 Cyp26a1 Cyp26b1 Cyp27a1 Cyp2a1 Cyp2a2 Cyp2b3 Cyp2d3 Cyp2d4 Cyp2e1 Cyp2f4 Cyp2j3 Cyp2j4 Cyp2t1 Cyp2u1 Cyp39a1 Cyp3a18 Cyp3a2 Cyp3a23-3a1 Cyp4a1 Cyp4a8 Cyp4f1 Cyp4f4
Cyp4f6 Cyp7a1 Cyrib Dad1 Daglb Dars1 Dars2 Dbt Dcaf11 Dcakd Dcn Dctn1 Dctpp1 Dcun1d1 Dcun1d2 Dcxr Ddc Ddhd1 Ddost Ddt Ddx19b Ddx21 Ddx39a Ddx3x Ddx3x-ps1
Ddx60 Decr1 Decr2 DENN2B Dennd1b Depdc1 Depdc7 Deptor Dglucy Dguok Dhcr7 Dhodh Dhrs3 Dhrs4 Dhtkd1 Dhx58 Dio1 Dipk2a Dlg3 Dlgap1 Dmac2l Dmgdh Dnaaf9 Dnaja1 Dnajb11
Dnajb5 Dnajb9 Dnajc10 Dnajc24 Dnajc9 Dnase2b Dnmbp Dnph1 Dock11 Dock6 Dpagt1 Dph3 Dpp4 Dpy19l1 Dpy30 Dpys Dram2 Dsc2 Dscc1 DSG1A Dstl1 Dtd2 Dtymk Dusp1 Dusp10
Dusp19 Dusp5 Dut Dynll2 Dynlt3 Dyrk2 Ebf4 Echdc1 Echdc3 Eci1 Eci2 Eci3 Ecscr Ecsit Ect2 Edem1 Edem2 Edil3 Ednrb Edrf1 Eef1akmt2 Eef2k Eefsec Eeig2 Eepd1
Efemp2 Efhd2 Efna1 Egfl7 Egln1 Egln3 Egr1 Ehd1 Ehd3 Lbp Ehhadh Ei24 Eif1-ps3 Eif1a Eif1ad Eif2a Eif2ak3 Eif2s3y Eif4b Eif4e3 Eif4ebp3 Eif6 Elapor1 Elovl5 Elovl6 Elp5
Emc1 Emc3 Emc9 Emcn Emid1 Emilin1 Emilin2 Eml4 Enc1 Enpp1 Enpp3 Enpp5 Entpd5 Eny2 Eola1 Epas1 Epb41l1 Epb41l5 Epha2 Epha3 Epha4 Ephx1 Eprs1 Eps8l2 Erg28
Ergic1 Erlec1 Erlin1 Ero1a Ero1b Esam Esd Esm1 Esr1 Esrrg Etfb Ethe1 Etnk2 Ets2 Exo5 Exosc5 Exosc8 Extl1 F5 Fabp12 Fabp3 Fabp4 Fabp5 Fabp7 Fads1
Fads2 Fah Fahd2a Fam107b Fam110a Fam120b Fam135a Fam13a Fam149a Fam151b Fam204a Fam216a Fam222a Fam241b Fam3c Fam43a Fam89a Fam91a1 Fam98b-ps1 Fan1 Fars2 Fasn Faxdc2 Fblim1 Fbln5
Fbp1 Fbxl12 Fbxl4 Fbxo46 Fbxo7 Fbxw8 Fchsd2 Fcnb Fdx2 Fdxr Fech Fen1 Fer1l5 Fermt2 Fga Fgf21 Fgf23 Fgfr2 Fgfr3 Fggy Fgl1 Fgr Fig4 Fkbp11 Fkbp4
Flii Flot2 Flt1 Flvcr2 Fmo1 Fmo2 Fmo3 Fmo4 Fmo5 Fn3k Fn3krp Fndc3b Fndc4 Focad Fosl2 Foxa1 Foxa3 Foxk2 Foxp1 Foxq1 Frg1 Fsd1l Ftcd Fuca2 Fxr1
Fxyd1 Fxyd5 Fyco1 Fzd4 G0s2 G3bp2 G6pc2 Gadd45a Gadd45b Gadd45g Gadl1 Gale Galm Galnt11 Galnt2 Gamt Gas2 Gas6 Gatb Gatm Gbe1 Gbp7 Gcdh Gcgr Gchfr
Gck Gckr Gclc Gclm Gcn1 Gcnt2 Gcsh Gdf11 Gfra3 Gfus Gga2 Ghrl Gja5 Gjb1 Gjb2 Gjd3 Gkap1 Glb1 Glcci1 Gldc Glipr1 Glod4 Glrx Gls Gls2 Glyat
Glyatl2 GM10698 GM11575 GM13377 GM20498 GM4961 Gmfb Gmnn Gmppb Gmpr2 Gnai3 Gnat1 Gnl3 Gnmt Golgb1 Golm1 Golph3l Golt1a Golt1b Gorasp1 Gosr2 Gpnmb Gpr137b Gpr155 Gpr37
Gprc5c Gpt Gpt2 Gpx1 Greb1l Grem2 Grhl1 Grhpr Gsap Gsdmd Gsk3a Gsr Gss Gsta1 Gstk1 Gstm1 Gsta3 Gstm2 Gsta4 Gstm4 Gstm7 Gsto1 Gstp3 Gstt1 Gstt2 Gstt3 Gstz1
Gtf2i Gtf3c2 Gtpbp4 Gucd1 Gucy1a1 Gucy1b2 Gucy2c Gulo Gusb Gyg1 H6pd Hacl1 Hagh Hamp Hao2 Hars1 Haus4 Hck Hcn4 Hdac11 Hdac2 Hddc3 Hdgf Hdhd2 Heatr6
Hebp1 Heca Hectd2 Herc6 Hes6 Hfe Hgd Hibch Hid1 Hinfp Hint3 Hipk3 Hirip3 Hk1 Hltf Hm13 Hmcn1 Hmgcr Hmgcs2 Hmmr Hmox1 Hmox2 Hnrnpa3 Hnrnpm Hoga1
Homer3 Hpf1 Hps3 Hrk Hsd11b2 Hsd17b10 Hsd17b11 Hsd17b2 Hsd17b7 Hsf2 Hsp90ab1 Hspa13 Hspa14 Hspa4 Hspe1 Hsph1 Htatip2 Hyal2 Hyal3 Hyi Hykk Hyou1 Ica1 Icam1 Id1
Id4 Idh2 Idh3a Idi1 Idnk Ier5 Ifgga2l1 Ifi27l2a Ifi35 Ifi44 Ifi44l Ifit2 Ifitm1 Ifitm2 Ifitm3 Ifnar2 Ifrd1 Ift27 Ift70b Iftap Igf2bp3 Igfals Igfbp1 Igfbp3 Igfbp4
Igsf11 Igsf6 Igtp Ikbkb Il11ra1 Il13ra2 Il15 Il1b Il1r1 Il1r2 Il1rap Il1rn Il33 Il6st Il7 Impa1 Impa2 Inhba Inhbb Inhbe Inmt Insig1 Insig2 Ints6 Ip6k2
Ipo11 Ipp Irak1 Irak3 Irf6 IRGM1 Irs2 Irs3 Irx3 Isg15 Islr Isoc1 Isoc2b Isyna1 Itga6 Itga7 Itgav Itgb1 Itgb3 Itgb5 Ivns1abp Iyd Izumo4 Jak3 Jam2
Jmjd6 Jpt2 Junb Kank1 Kank2 Kat2b Kcne3 Elk3 Kcnj8 Kcnk5 Kctd14 Kctd15 Kctd2 Kdelr2 Kdm7a Kdm8 Kdr Kgd4 Khdrbs3 Khk Kiaa0232 Kif16b Kif20a KIS2 Klc4
Klf15 Klf2 Klf4 Klhl25 Klhl7 Klrg1 Kmo Kng2 Krt18 Krt19 Krt4 Krt79 Krt87 Krtcap2 Kyat3 Kynu L2hgdh L3hypdh Lactb2 Lama3 Lamc2 Lamtor3 Lap3 Large1 Larp4b
Lasp1 Lce3d Lclat1 Lcmt1 Lcn2 Lcp1 Ldaf1 Ldah Cdk1 Lect2 Leo1 Lepr Letm1 Lgals1 Lgals2 Lgals3 Lgals8 Lhpp Lhx2 Lias Lig3 Lima1 Lims2 Lin7a Lipa
Lipe Lman1 Lman2l Lmo7 LOC100365089 LOC100909729 LOC100910973 LOC100911030 LOC100911506 LOC100911719 LOC100911950 LOC100912449 LOC100912602 LOC102546572 LOC102546992 LOC102547700 LOC102548205 LOC102550246 LOC102550325 LOC102550606 LOC102550824 LOC102552343 LOC102554026 LOC102557498 LOC134484068
LOC501038 LOC684841 Lonp2 Lpgat1 Lpin1 Lpin2 Lpl Lrat Lrig1 Lrp2 Lrp3 Lrp5 Lrrc20 Lrrc40 Lrrc59 Lrrc8d Lrrfip1 Lsm10 Lsm2 Lsm8 Ltbp1 Ltbr Ltc4s Ltn1 Lurap1l
Ly75 Lypla1 Lyplal1 Lyrm9 Lysmd3 Lysmd4 Lyst Lzts3 Maco1 Macrod1 Macroh2a2 Mad2l1 Maf1 Mafb Maff Maged2 Magix Mak16 Man1a2 Man1b1 Man2c1 Manba Manf Maob Map2k6
Map3k12 Map3k20 Map3k8 Map4k4 Map7d1 Mapk14 Mapk9 Mapre1 Mapre3 Marcks Mbd2 Mbnl3 Mcam Mccc2 Mcee Mcf2l Mcl1 Mcm6 Mcpt1 Mcrip2 Mdh1 Mdp1 Me1 Me2 Mecom
Med30 Med31 Med7 Mef2c Meis1 Meis2 Meox2 Mettl15 Mettl23 Mettl8 Mex3c Mex3d Mfhas1 Mfsd11 MFSD14A Mgam Mgarp Mgat2 Mgll Mgmt Mgst3 Mib2 Micu2 Mid1ip1 Mideas
Midn Mif Mims1 Mims2 Mink1 Mipep Mki67 Mkln1 Mknk2 Mkrn1 Mllt6 Mlxipl Mmaa Mme Mmgt1 Mmp14 Mmp15 Mmp24 Mmp8 Mnd1 Mocs2 Morf4l2 Mpc1 Mpc2 Mpdz
Mpeg1 Mppe1 Mpst Mpv17l Mpzl1 Mri1 Mro Mrpl1 Mrpl13 Mrpl14 Mrpl15 Mrpl16 Mrpl19 Mrpl28 Mrpl39 Mrpl44 Mrpl46 Mrpl48 Mrps22 Mrps30 Mrps33 Mrps35 Msh3 Msmo1 Msn
Msra Msrb2 Mst1 Mt2 Mtap Mterf4 Mthfd1 Mthfr Mtmr11 Mtmr7 Mto1 Mtrf1l Mvp Mx2 Mxi1 Myc Myd88 Myl9 Mylk Myo18a Myo1d Myo7b Myorg Myrf Mzt2
N4bp2l1 Naa15 Nab1 Nab2 Nabp1 Nadsyn1 Nae1 Naglu NAIP3 Nampt Nap1l1 Naprt Napsa Narf Nars1 Nat8 Nat8f4 Nat9 Nav2 Naxe Ncdn Nceh1 Ncf4 Nck2 Ncor1
NCR3-PS Ndc1 Nde1 Ndrg1 Ndrg2 Ndst1 Ndufa6 Ndufa8 Ndufaf3 Ndufb10 Ndufc1 Ndufs3 Ndufs7 Nectin2 Negr1 Neil1 Nek6 Nelfa Net1 Neurl1 Neurl3 Nfe2l2 Nfib Nfic Nfix
Nfkb1 Nfkb2 Nfkbib Nfkbiz Cbfb Nherf1 Nhlrc2 Nhsl3 Niban1 Nim1k Ninj1 Ninj2 Nip7 Nipal2 Nipsnap1 Nit2 Nln Nme1 Nme2 Nme3 Nmi Nmnat3 Nmral1 Nmrk1 Nnmt
Nomo1 Nos1ap Nostrin Nox4 Npas2 Slc66a2 Npdc1 Nprl2 Nqo2 Nr0b2 Nr1h3 Nr1h4 Nr1i3 Nrarp Nras Nrbp2 Nrep Nrip1 Nsdhl Nsfl1c Nsmce2 Nt5dc1 Nt5e Nthl1 Ntpcr
Nubpl Nucb2 Nudcd1 Nudt12 Nudt14 Nudt16l1 Nudt2 Nudt4 Nup210 Nupr2 Nus1 Nusap1 Oas1a Oaz2 Ociad2 Ocrl Olr1 Olr59 Oma1 Oplah Opn3 Orc5 Omd Orm1 Os9 Osbpl11
Osbpl1a Osbpl9 Osgepl1 Ost4 Ostn Otc Otud1 Oxld1 Oxsm P2rx4 P2rx7 P2ry1 P2ry14 P3h1 P4ha1 P4hb Pabpc1 Pabpc1l2a Pabpc4 Pacsin2 Pagr1 Pak1ip1 Palm2akap2 Palmd Pals2
Pamr1 Pank1 Paox Papss1 Papss2 Paqr7 Paqr9 Parp12 Parp14 Parp2 Patl1 Pbk Pbx3 Pbxip1 Pcbd2 Pcca Pcdh18 Pclaf Pcm1 Pcmtd1 Pcmtd2 Pcolce Pcsk5 Pcsk6 Pcsk9
Pdcd6ip Pde4b Pde4dip Pdhb Pdia4 Pdia5 Pdia6 Pdk2 Pdlim1 Pdlim7 Pdp1 Pdp2 Pdss2 Pdxkl1 Pdzph1 Pdzrn3 Pebp1 Pecr Peli1 Pelo Per2 Perp Pex10 Pex19 Pex5
Pf4 Pfkfb1 Pfkl Pgap6 Pgm3 Pgpep1 Pgrmc2 Phf23 Phkb Phlda1 Phlda3 Phldb2 Phospho2 Phtf1 Phtf2 Phyhd1 Pi4k2a Pi4ka Pigc Pigp Pigy Pik3ap1 Pik3c2g Pim3 Pkdcc
Pklr Pkp4 Pla1a Pla2g12a Pla2g2a Pla2g2d Plaa Plau Plaur Plcb1 Plcb4 Plce1 Plekha3 Plekha5 Plekhb1 Plgrkt Plod2 Plpp5 Plrg1 Pls1 Pls3 Plscr1 Plxnb1 Plxnd1 Pm20d2
Pmepa1 Pmp22 Pmvk Pnkd Pnpt1 Pofut2 Polg2 Polr1d Polr3d Pon3 Pop5 Pop7 Popdc2 Poteml2 Ppa2 Ppcs Ppdpf Ppfibp1 Ppfibp2 Ppia Ppib Ppid Ppif Ppil4 Ppm1b
Ppp1r10 Ppp1r15a Ppp1r2 Ppp1r21 Ppp1r3b Ppp2r1b Ppp2r5e Ppp3ca Ppp3r1 Ppp4r2 Pprc1 Pptc7 Pradc1 Prdm4 Prdx3 Preb Prelp Prex1 Prim1 Prkaca Prkag2 Prkar1b Prkar2a Prkch Prkra
Prkx Procr Prodh1 Prodh2 Prorp Proser2 Prpsap2 Prr5 Prrc1 Prss23 PRSS43 Prxl2a Prxl2b Prxl2c Psmb8 Psmb9 Psmc6 Psmd1 Psmd11 Psmd5 Psmd9 Psme4 Psmf1 Psmg1 Pspc1
Pstk Ptbp1 Ptbp3 Ptcd3 Ptger3 Ptgis Ptgr1 Ptgr2 Ptms Ptpdc1 Ptpn1 Ptpn2 Ptpn21 Ptpn3 Ptprb Ptprd Ptprf Ptprk Ptprz1 Pum1 Pus3 Pusl1 Pvr Pwwp3b Pxdn
Pxmp2 Pxylp1 Pygl Qdpr Qng1 Qpctl Qprt R3hdm2 Rab17 Rab38 Rab3ip Rab40b Rab5a Rab6a Rabep1 Rabgap1l Rabggta Racgap1 Rad17 Rad23a Rad52 Ralgps2 Ranbp10 Ranbp2 Rapgef4
Rapgef5 Rasgrp3 Rasl12 Rassf1 Rassf3 Rassf6 Rassf8 Rb1 Rbfa Rbks Rbm17 Rbm47 Rbm48 Rbms3 Rbpj Rc3h2 Rcbtb2 Rchy1 Rcl1 Rcn1 Rdh10 Rdh5 Rdm1 Rdx Reep5
Reep6 Reg3b Relb Repin1 Reps2 Retreg1 Rex1bd Rfc4 Rffl Rfx7 Rgp1 Rgs2 Rgs4 Rgs5 Rhbdd1 Rhbdf2 Rhob Rhobtb1 Rhobtb3 Rhof Rhpn2 Rig1 Rin2 Riox1 Ripk1
Ripply1 Rmc1 Rmdn2 Rmnd1 Rnase4 Rnaseh2a Rnaseh2c Rnd1 Rnd2 Rnd3 Rnf10 Rnf103 Rnf122 Rnf125 Rnf128 Rnf138 Rnf141 Rnf144a Rnf167 Rnf170 Rnf181 Rnf19a Rnf213 Rnf217 Rnf39
Rnf6 Rnls Rnpepl1 Robo2 Rpa1 Rpap3 Rpe Rpl7 Rp2 Rpn1 Rpp21 Rprd1a Rprm Rps5 Rps6ka3 Rpusd4 Rrbp1 Rrm1 Rrp12 Rrp8 RT1-Da RT1-S3 Rtca Rtf1 Rtn4
Rtp3 Rufy3 Runx1 Rwdd3 Rxrg S100a4 S100a8 S100a9 S1pr2 Saal1 Sack1d Sall1 Saraf Sarm1 Sash1 Sbf1 Sbno2 Sbspon Scaper Scarb2 Sccpdh Scd Scly Scn1b Sco1
Scrn1 Scrn2 Sdc1 Sdc4 Sdf2l1 Sdhaf3 Sdhd Sdsl Sec11c Sec22b Sec23b Sec24d Sec61a1 Sectm1b Sel1l Selenbp1 Selenoh Selenoi Selenok Selenos Selp Sema3c Sema4a Sema4g Sema6a
Sepsecs Serf1 Serp1 Serpina11 Serpina3n Serpina6 Serpina7 Serpinb1a Serpinb9 Serpine1 Serpinh1 Sertad1 Sesn1 Sez6 Sf1 Sf3b5 Sfmbt2 Sfpq Sfxn1 Sfxn5 Sgk1 Sgms1 Sgpl1 Sh2d4a Sh3bgr
Sh3bp4 Sh3bp5 Sh3glb2 Shank2 Shb Shisa3 Shpk Shq1 Siae Sigirr Sik2 Sik3 Sirt3 Sirt5 Skil Slc10a1 Slc10a2 Slc11a2 Slc13a3 Slc13a4 Slc13a5 Slc16a1 Slc16a10 Slc16a13 Slc16a7
Slc17a1 Slc17a2 Slc17a3 Slc17a4 Rfc1 Slc1a4 Slc22a17 Slc22a23 Slc22a30 Slc22a8 Slc23a2 Slc25a10 Slc25a15 Slc25a21 Slc25a39 Slc25a48 Slc25a51l1 Slc26a1 Slc28a2 Slc29a1 Slc2a2 Slc2a5 Slc2a8 Slc30a1 Slc30a5
Slc30a7 Slc33a2 Slc35a3 Slc35b1 Slc35e1 Slc35f6 Slc37a1 Slc37a4 Slc38a10 Slc38a2 Slc39a14 Slc39a7 Slc39a8 Ca1 Slc41a1 Slc41a3 Slc44a1 Slc45a3 Slc46a1 Slc48a1 Slc4a4 Slc50a1 Slc60a2a Slc68a1 Slc6a12
Slc6a4 Slc6a6 Slc7a1 Slc7a6 Slc7a7 Slc9a9 Slco1a4 Slco1b2 Slco2a1 Slco2b1 Slfn5 Slurp2 Slx1b Smad1 Smad5 Smagp Smarca2 Smim1 Smim14 Smim24 Smim30l1 Smim8 Smlr1 Smo Smoc1
Smpd4 Smpdl3a SMS-PS Smtn Smtnl2 Smyd2 Smyd4 Snapc5 Snrnp25 Snupn Snx10 Snx21 Snx4 Socs3 Sod2 Sod3 Son Sorbs1 Sord Sorl1 Sort1 Sowahb Sowahc Sox17 Sox4
Sox6 Spa17 Spata13 Spc24 Spc25 Spcs2 Specc1 Spg21 Spidr Spink1 Spon2 Spred3 Spring1 Spry4 Spryd3 Spsb4 Sqle Srd5a3 Add1 Srf Srp19 Srp54a Srp68 Srpra Srrd
Ssb Ssr1 Ssr2 Ssr3 Ssr4 Ssu72 St13 St3gal1 St3gal4 St3gal6 St6gal1 St7l Stab1 Stac3 Stambp Stap2 Stat1 Stat3 Stat6 Stbd1 Steap2 Steap3 Steap4 Stimate Stk24
Stn1 Stom Stra6 Stt3a Stx2 Stx5 Styxl1 Sugct Sulf2 Sult1c2a Sult1c3 Sult1e1 Sult2b1 Sumf2 Suox Surf4 Swsap1 Sybu Syne2 Syngr1 Synpo Sys1 Tada2b Taf1 Taf11l1
Tagln2 Tamm41 Tango2 Tars1 Tars2 Tasor2 Tatdn3 Tbc1d15 Tbc1d2 Tbc1d31 Tbc1d8 Tbccd1 Tbcd Tbl1x Tbl1xr1 Tbl2 Tbx3 Tcea3 Tceal1 Tcf19 Tcf25 Tcf7l1 Tcf7l2 Tcp1 Tdg
Tef Tent2 Tex2 Tex264 Tfcp2 Tfg Tfr2 Tgfbrap1 Tgm1 Tgm2 Tgoln2 Thbd Thnsl2 Thop1 Thrb Thrsp Ticam1 Timm10b Timm21 Timm8a1 Timp1 Tinagl1 Tinf2 Tk1 Tkfc
Tkt Tln2 Tm2d3 Tmbim7 Tmcc3 Tmed3 Tmed4 Tmed7 Tmed9 Tmem106b Tmem126a Tmem126b Tmem135 Tmem14c TMEM167 Tmem176a Tmem177 Tmem184c Tmem204 Tmem209 Tmem218 Tmem223 Tmem231 Tmem248 Tmem258
Tmem26 Tmem37 Tmem38b Tmem39a Tmem42 Tmem53 Tmem88 Tmem9 Tmem98 Tmlhe Tmpo Tmt1b Tmx3 Tnfaip2 Tnfaip3 Tnfaip8l1 Tnfrsf11a Tnfrsf11b Tnfrsf12a Tnfrsf1a Tnfrsf21 Tnfrsf9 Tollip Tom1l2 Tom1l3
Top1mt Top2a Topbp1 Tpgs2 Tppp Tpst2 Trabd Trappc13 Trappc6a Trappc9 Trib2 Trib3 Trim14 Trim2 Trim26 Trim3 TRIM34B Trim37 Trim5 Trip10 Trmt10a Trmt10b Trmt1l Trmt6 Trmt61a
Trpc2 Tsc22d3 Tshz1 Tsku Tspan6 Tspan7 Tspo Tspyl1 Tspyl2 Ttc23 Ttc27 Ttc32 Ttc36 Ttc5 Ttc8 Ttpa Ttpal Tubb2a Tubb4a Tubb4b Tubb6 Tufm Tut4 Tut7 Tvp23a
Tvp23b Twf1 Txlna Txndc5 Tyw5 Uba5 Uba7 Ube2a Ube2c Ube2e1 Ube2g2 Ube2h Ube2j1 Ubr2 Ufl1 Ufm1 Ugcg Ugdh Uggt1 Ugt2a1 Ugt2b1 Ugt2b34 Ugt2b34l1 Upf3b Upp1
Uqcc6 Urad Uroc1 Uso1 Usp1 Usp2 Usp36 Usp6nl Utrn Uxt Vamp5 Vasp Vcan Vcl Vegfb Vegfd Veph1 Vhl Vim Vipr1 Vldlr Vps13c Vps26a Vps41 Vsig10
Vti1a Vwa1 Vwa8 Vwf Wars1 Washc3 Washc4 Wdfy1 Wdfy2 Wdr41 Wdr91 Wfdc1 Wfdc21 Wfdc3 Whr1 Wrn Wsb1 Wwp2 Xbp1 Xk Xpa Xpnpep2 Xpo7 Xrcc6 Xylt2
Yars1 Yars2 Yeats4 Yrdc Ythdf1 Zan Zbtb20 Zbtb38 Zc3h11a Zc3h12a Zcchc12 Zcchc24 Zdhhc23 Zfand2a Zfhx3 Zfp236 Zfp260 Zfp266 Zfp354a Zfp36l2 Zfp385b Zfp386 Zfp395 Zfp422 Zfp426
Zfp467 Zfp598 Zfp639 Zfp664 Zfp704 ZFP750 Zfp874b Zfp958l1 Zfta Zftraf1 Zfyve1 Zkscan1 Zmat3 ZNF25 ZNF436 Znrf1 Znrf3 Zswim6 Zswim8 Zyg11b Zzz3
